# LJP009 PC3 24H-CGP-60474-0.04

Organism: Homo sapiens
Source: Enrichr library LINCS L1000 Chem Pert
Set type: genes differentially expressed after treatment with a drug or compound
Resource: https://clue.io/

Up-regulated or higher (198):
HMGA1, ITGB5, PDLIM5, PERP, CRTAP, CST3, AOX1, IGFBP2, GNB5, JUND, SDC2, PTGS1, METRN, SLC16A4, HLA-C, ATP2C1, UQCRQ, RGS10, ARG2, EGR1, CDH6, AXL, BHLHE40, TIPARP, ALDH5A1,
CPVL, DCTD, FZD6, RPL31, RSAD2, CFD, TGFB1, IFI6, VEGFD, AMFR, PALLD, COG5, FOLR1, SLC6A8, CDKN1B, PF4, XAF1, PTPRC, NDFIP1, LAMP1, ITPR1, MXI1, ISG15, HLA-DQA1, NME4,
TGFBI, MSMB, EMP3, GCLC, PDK4, HBEGF, SPCS1, CTSS, SNX10, SLC44A4, OAT, NUCB1, FBLN1, BEX1, MAOA, SELENOP, RPS4Y1, NTS, SIK1, PRKAR2B, CXCL8, NTRK2, SLC39A8, HERC6, TBC1D9,
EIF5A, PECR, SERPINE1, GPM6A, H1-2, CLEC4A, SERPINA5, ADAMTS1, GPX3, SLC39A6, RAI2, IFI27, DDOST, GALNT12, SEL1L3, LY6E, TIMP3, CYBRD1, CCN2, PRR7, ALDH1A1, CXCL2, MAN2B2, ATP5F1D, RHOB,
MYC, CARMIL1, RBM3, CLGN, TPD52L1, CTSB, DST, COLEC12, IFI44L, TMEM14B, CXCL10, TNFSF10, TUSC3, CYP4B1, SNHG32, CCL8, GRB14, RETREG1, CCN1, IFI30, DUSP1, GLUD2, IFI44, GADD45B, AKAP12,
ATF3, TNFRSF12A, ENO2, LAMP2, VARS1, HBE1, NR4A2, RHOQ, P4HB, PRAME, CYP1B1, FMO2, PDZK1, GDE1, GMPR, LAMP3, NMU, FCER1G, IGFBP3, RTN3, GLUD1, ALDH1A2, BBLN, EPB41L3, CFI,
SORD, APLP2, ISYNA1, TNFAIP3, SLC25A5, GLIPR1, CD302, HEXB, PROS1, UCHL1, AQP1, GNS, ANPEP, CTTN, TMBIM6, LAPTM4B, DNAJC6, IFIT1, PSAP, GFUS, NR4A1, HOXA10, AP3S1, WFDC2, NR4A3,
FOSB, MAGEA6, STC1, AHCY, NDUFA1, ADD3, BAG1, EGFL6, MAN2B1, ATP6V0B, CD4, FLNA, SCGB1A1, RRAGD, ANXA1, CLU, DNPH1, TBC1D9B, TSPAN3, TWIST1, BTG2, CSTA, CD47

Down-regulated or lower (133):
- ABCF3 (ATP binding cassette subfamily F member 3)
- ACBD3 (acyl-CoA binding domain containing 3)
- AHNAK2 (AHNAK nucleoprotein 2)
- ATP1B1 (ATPase Na+/K+ transporting subunit beta 1)
- AURKA (aurora kinase A)
- AUTS2 (activator of transcription and developmental regulator AUTS2)
- CALML5 (calmodulin like 5)
- CANT1 (calcium activated nucleotidase 1)
- CASD1 (CAS1 domain sialic acid O acetyltransferase 1)
- CASP7 (caspase 7)
- CCNA2 (cyclin A2)
- CCNB2 (cyclin B2)
- CCNG2 (cyclin G2)
- CD44 (CD44 molecule (IN blood group))
- CDC20 (cell division cycle 20)
- CDC25A (cell division cycle 25A)
- CDC25B (cell division cycle 25B)
- CDCA4 (cell division cycle associated 4)
- CDK1 (cyclin dependent kinase 1)
- CEACAM1 (CEA cell adhesion molecule 1)
- CEACAM5 (CEA cell adhesion molecule 5)
- CEACAM6 (CEA cell adhesion molecule 6)
- CHORDC1 (cysteine and histidine rich domain containing 1)
- COL3A1 (collagen type III alpha 1 chain)
- COMP (cartilage oligomeric matrix protein)
- CRCT1 (cysteine rich C-terminal 1)
- CSE1L (chromosome segregation 1 like)
- CSTF1 (cleavage stimulation factor subunit 1)
- CX3CR1 (C-X3-C motif chemokine receptor 1)
- CXCL14 (C-X-C motif chemokine ligand 14)
- DAG1 (dystroglycan 1)
- DEGS1 (delta 4-desaturase, sphingolipid 1)
- DNAJB1 (DnaJ heat shock protein family (Hsp40) member B1)
- DSC2 (desmocollin 2)
- DTX4 (deltex E3 ubiquitin ligase 4)
- DUSP7 (dual specificity phosphatase 7)
- DYNC1LI2 (dynein cytoplasmic 1 light intermediate chain 2)
- EIF5 (eukaryotic translation initiation factor 5)
- EIF5A (eukaryotic translation initiation factor 5A)
- ELF5 (E74 like ETS transcription factor 5)
- ENC1 (ectodermal-neural cortex 1)
- FA2H (fatty acid 2-hydroxylase)
- FCGBP (Fc gamma binding protein)
- FERMT1 (FERM domain containing kindlin 1)
- GINS1 (GINS complex subunit 1)
- GOSR1 (golgi SNAP receptor complex member 1)
- GPX2 (glutathione peroxidase 2)
- HNRNPL (heterogeneous nuclear ribonucleoprotein L)
- HOPX (HOP homeobox)
- HPGD (15-hydroxyprostaglandin dehydrogenase)
- HSD17B2 (hydroxysteroid 17-beta dehydrogenase 2)
- HSPA8 (heat shock protein family A (Hsp70) member 8)
- HSPH1 (heat shock protein family H (Hsp110) member 1)
- IDI1 (isopentenyl-diphosphate delta isomerase 1)
- IGHM (immunoglobulin heavy constant mu)
- IGKV1-5 (immunoglobulin kappa variable 1-5)
- IGL (immunoglobulin lambda locus)
- IGLJ3 (immunoglobulin lambda joining 3)
- IL1R2 (interleukin 1 receptor type 2)
- IST1 (IST1 factor associated with ESCRT-III)
- ITPKB (inositol-trisphosphate 3-kinase B)
- JCHAIN (joining chain of multimeric IgA and IgM)
- KEAP1 (kelch like ECH associated protein 1)
- KIF20A (kinesin family member 20A)
- KIFBP (kinesin family binding protein)
- KLK10 (kallikrein related peptidase 10)
- KRT6B (keratin 6B)
- LYPD3 (LY6/PLAUR domain containing 3)
- MALL (mal, T cell differentiation protein like)
- MAP4K4 (mitogen-activated protein kinase kinase kinase kinase 4)
- MAT2A (methionine adenosyltransferase 2A)
- MKNK2 (MAPK interacting serine/threonine kinase 2)
- MPRIP (myosin phosphatase Rho interacting protein)
- MRPL17 (mitochondrial ribosomal protein L17)
- N4BP2L2 (NEDD4 binding protein 2 like 2)
- NES (nestin)
- NFIB (nuclear factor I B)
- NOL11 (nucleolar protein 11)
- NOP56 (NOP56 ribonucleoprotein)
- NSFL1C (NSFL1 cofactor)
- NUP62 (nucleoporin 62)
- PCLAF (PCNA clamp associated factor)
- PCNA (proliferating cell nuclear antigen)
- PIK3C2B (phosphatidylinositol-4-phosphate 3-kinase catalytic subunit type 2 beta)
- PIP4K2B (phosphatidylinositol-5-phosphate 4-kinase type 2 beta)
- PKP1 (plakophilin 1)
- PLAAT3 (phospholipase A and acyltransferase 3)
- PLCXD1 (phosphatidylinositol specific phospholipase C X domain containing 1)
- PLIN2 (perilipin 2)
- PLK1 (polo like kinase 1)
- POLE2 (DNA polymerase epsilon 2, accessory subunit)
- POSTN (periostin)
- POU2AF1 (POU class 2 homeobox associating factor 1)
- PPFIBP2 (PPFIB scaffold protein 2)
- PSMD11 (proteasome 26S subunit, non-ATPase 11)
- PTPRE (protein tyrosine phosphatase receptor type E)
- PUF60 (poly(U) binding splicing factor 60)
- RAE1 (ribonucleic acid export 1)
- RASA1 (RAS p21 protein activator 1)
- RBM34 (RNA binding motif protein 34)
- RFTN1 (raftlin, lipid raft linker 1)
- RGS2 (regulator of G protein signaling 2)
- RIN2 (Ras and Rab interactor 2)
- RNPS1 (RNA binding protein with serine rich domain 1)
- RRP1B (ribosomal RNA processing 1B)
- S100A7 (S100 calcium binding protein A7)
- SCEL (sciellin)
- SEMA4C (semaphorin 4C)
- SLC24A3 (solute carrier family 24 member 3)
- SLC38A1 (solute carrier family 38 member 1)
- SLC5A3 (solute carrier family 5 member 3)
- SLCO4A1 (solute carrier organic anion transporter family member 4A1)
- SMAD1 (SMAD family member 1)
- SNRPB (small nuclear ribonucleoprotein polypeptides B and B1)
- SNRPB2 (small nuclear ribonucleoprotein polypeptide B2)
- SPINK1 (serine peptidase inhibitor Kazal type 1)
- SPINK5 (serine peptidase inhibitor Kazal type 5)
- SPRR1A (small proline rich protein 1A)
- SUV39H1 (SUV39H1 histone lysine methyltransferase)
- SWAP70 (switching B cell complex subunit SWAP70)
- TACC2 (transforming acidic coiled-coil containing protein 2)
- TLE1 (TLE family member 1, transcriptional corepressor)
- TMEM41B (transmembrane protein 41B)
- TMEM97 (transmembrane protein 97)
- TUBB4B (tubulin beta 4B class IVb)
- TXLNA (taxilin alpha)
- UBE2C (ubiquitin conjugating enzyme E2 C)
- UBE3A (ubiquitin protein ligase E3A)
- UGT2B17 (UDP glucuronosyltransferase family 2 member B17)
- USP22 (ubiquitin specific peptidase 22)
- WASHC4 (WASH complex subunit 4)
- WSB1 (WD repeat and SOCS box containing 1)
- ZMIZ1 (zinc finger MIZ-type containing 1)
